# Aminogenistein

Organism: Homo sapiens
Source: Enrichr library LINCS L1000 Chem Pert Consensus Sigs
Set type: genes differentially expressed after treatment with a drug or compound
Resource: https://maayanlab.cloud/sigcom-lincs/#/Download

Up-regulated or higher (239):
ACP2, ADGRE1, ADO, AGBL5, AKAP7, ALDH5A1, AMACR, AMIGO2, ANGPT1, ANXA1, AOC1, APLP2, ARHGEF40, ARL6IP5, ASRGL1, ATP2B2, ATP5F1E, B4GALT5, BAD, BASP1, BEX3, BSCL2, BST2, BTBD3, C7,
CADM1, CALB1, CASP2, CCDC6, CCL5, CD1D, CD1E, CD302, CDC42EP3, CDK6, CES1, CLINT1, CNPY2, COL10A1, CRYBG1, CRYZL1, CSRP1, CST3, CTSB, CTSO, CXCL10, CYP2C18, DAPK1, DKK3, DLC1,
DLST, DMAC2L, DMD, DNAJA3, DNAJB1, DPYD, DPYSL3, DRAM1, EGFL6, EIF2S3, EIF5A, ELK3, EML3, EPB41L4B, ERAP2, ERLIN1, EXOSC4, F3, FAM169A, FBP1, FLRT3, FRMD4B, FSD1, FXYD3, FYB1,
G3BP1, GANAB, GAS1, GCH1, GGH, GGT1, GGTLC1, GNAS, GNMT, GNPTAB, GPC3, GPX2, GRIA2, GSTM3, GSTP1, GUSB, HDDC2, HDHD5, HEATR1, HEXB, HOMER1, HOPX, HPGD, HSD17B2, HSD17B6,
HSPA1A, ID1, IGF2BP3, IRAK1, ITGA3, ITK, KRT18, LAMC2, LAMP5, LAT2, LDHB, LPIN1, LSM5, LY6E, LY75, LYPD1, LZTS3, MAP3K5, MAP7, MCTP1, ME2, MEIS1, MEIS2, MGAT4B, MICAL2,
MKKS, MN1, MSLN, MT1F, MT1HL1, MT1M, MT2A, MYH11, NAP1L1, NBPF10, NELFCD, NETO2, NID1, NKAPD1, NLGN4X, NOTCH2, NR1H3, NR2F6, NUTF2, OPN3, OXTR, PAN2, PARP12, PAX6, PBX3,
PCDH9, PCMTD2, PCP4, PDCD2, PDE10A, PDGFC, PDIA3, PDLIM2, PELI2, PIM1, PLAC8, PLCB1, PLCB4, PLTP, PON2, PPP3CA, PRAME, PRDX4, PRDX6, PRKACB, PRKCA, PSAP, PSAT1, PSMA7, PSMB8,
PSMB9, PTGER4, PURA, PYGB, RBMS1, RCN1, RGS17, RHOBTB3, RHOC, RIPOR2, RNFT1, S100A10, SDC4, SEMA3C, SERPINA1, SFTPA2, SFTPC, SGK1, SLC26A2, SLC27A3, SLCO3A1, SMAD1, SNTB1, SNX11, SNX19,
SORBS1, SORBS3, SPARC, SPATA20, SPINK1, SPINK2, SPOCK1, SRBD1, SYT11, TAGLN, TAP1, TARP, TCEA2, TIMM9, TLE4, TM2D1, TM4SF1, TMEM158, TMEM176B, TMX4, TNFSF4, TOR1A, TP53I3, TPD52L1, TRIM14,
U2AF1, UCHL1, UGT2B15, UGT2B28, VDAC1, VNN1, WT1, ZNF264, ZNF45, ZNF512B, ZNF551, ZNF83, ZW10, ZYX

Down-regulated or lower (248):
ACTA1 ALDOA ALDOC ALOX5 AMPD3 APOLD1 ARMCX1 ARMCX2 ARMCX3 ARMCX6 ASS1 ATP6V1D ATP6V1E1 BPI BTG2 CA12 CALR CAP2 CAPN3 CCDC86 CCKBR CCL20 CCNL1 CD27 CD40
CD74 CDC20 CDH1 CDK14 CEACAM6 CEACAM8 CENPF CENPU CFD CH25H CHI3L2 CIT CLEC3B CLEC5A CNPY3 COL15A1 COL1A2 COL6A1 COL6A2 COL6A3 COX7A1 CRABP2 CRYAB CST6 CST7
CTSK CXCL1 CXCL8 CYP1A1 CYP1B1 CYP51A1 DCLK1 DDIT3 DDIT4 DHCR7 DLK1 DNAJB9 DOK5 DSP DUSP5 E2F2 EDNRB EFHD1 EGLN3 EIF1AY EIF4A3 EIF5B ELN ELOVL5 ENO2
ENOPH1 ENTPD1 EREG ESM1 EVI2A EZR FA2H FABP7 FADS2 FASN FCGBP FLG FOS FOXF1 FRZB GALC GAS6 GCLM GJA1 GOLGA4 GPNMB GPRC5A GSTA4 HILPDA HK2
HMGB2 HMGCR HMGCS1 HOXC10 HP HSPA4L IDI1 IGFBP4 IGFBP5 IL11 IL6 INHBA INSIG1 JARID2 JCHAIN JMJD6 KCNJ15 KCNK3 KCNN3 KIF1A KLHL21 KLHL41 KRT1 KRT14 LCN2
LIMCH1 LITAF LSS LTF MAMLD1 MB MCAM MFAP4 MGAM MINK1 MLF1 MLPH MMP3 MMP8 MS4A3 MSMO1 MUC5B MXRA5 MYO1D NAT1 NCF4 NFIL3 NMB NPC1 NR4A2
NR4A3 NUPR1 NVL OLFM4 OLFML2B OTULINL OXSR1 PADI2 PAICS PAX5 PCOLCE2 PFN2 PGF PGLYRP1 PIP PIR PITX1 PKM PLIN2 PLOD2 PLPP3 PLVAP POU2AF1 PRC1 PRDX2
PRTN3 PTGES PTGS2 PYCARD QPCT RAB20 RAB38 RBM47 RCAN2 RETN RGCC RGS1 RGS16 RHCG RHOB RNF167 RSRC2 RUNX1T1 S100A7 S100A9 S100P SAMSN1 SCD SDC2 SEC31A
SELENBP1 SERPINB2 SERPINB9 SERPINI1 SETBP1 SF3B1 SGMS1 SHTN1 SLC16A6 SLC19A2 SLC2A3 SLC7A5 SLIT2 SMAD7 SMARCA1 SORBS2 SPARCL1 SQLE SST ST3GAL1 STAM STC1 STC2 TBC1D4 TBC1D9
THBD TIMP3 TIPARP TMEM45A TNC TNFAIP6 TOX3 TPBG TPPP3 TRIB3 TTN TUBB2A TXNDC9 TXNIP UAP1 UCP2 UGCG VAMP1 VAMP8 VAT1 VEGFA YWHAH ZNF331
